Organism: Homo sapiens
Source: Harmonizome dataset Tahoe Therapeutics Tahoe 100M Perturbation Atlas
Set type: drug perturbation
Association: gene-drug perturbation associations by differential expression of gene following drug perturbation
Measurement: gene expression by RNA-seq

Increased expression (100):
- ASPH (aspartate beta-hydroxylase)
- THSD4 (thrombospondin type 1 domain containing 4)
- LAMC2 (laminin subunit gamma 2)
- GRAMD1B (GRAM domain containing 1B)
- SLTM (SAFB like transcription modulator)
- CEMIP (cell migration inducing hyaluronidase 1)
- KCNMA1 (potassium calcium-activated channel subfamily M alpha 1)
- STC1 (stanniocalcin 1)
- CXCL8 (C-X-C motif chemokine ligand 8)
- FNDC3B (fibronectin type III domain containing 3B)
- INTS6 (integrator complex subunit 6)
- TPT1 (tumor protein, translationally-controlled 1)
- EGFR (epidermal growth factor receptor)
- IMMP2L (inner mitochondrial membrane peptidase subunit 2)
- SEMA3C (semaphorin 3C)
- SAMD4A (sterile alpha motif domain containing 4A)
- HSP90AA1 (heat shock protein 90 alpha family class A member 1)
- RNF213 (ring finger protein 213)
- SHANK2 (SH3 and multiple ankyrin repeat domains 2)
- LMO7 (LIM domain 7)
- HERC4 (HECT and RLD domain containing E3 ubiquitin protein ligase 4)
- GRB10 (growth factor receptor bound protein 10)
- SMAD3 (SMAD family member 3)
- PITPNC1 (phosphatidylinositol transfer protein cytoplasmic 1)
- PTPRM (protein tyrosine phosphatase receptor type M)
- AGAP1 (ArfGAP with GTPase domain, ankyrin repeat and PH domain 1)
- HNRNPA2B1 (heterogeneous nuclear ribonucleoprotein A2/B1)
- ITGB1 (integrin subunit beta 1)
- ITGA2 (integrin subunit alpha 2)
- EIF2AK2 (eukaryotic translation initiation factor 2 alpha kinase 2)
- NPAS2 (neuronal PAS domain protein 2)
- ZSWIM6 (zinc finger SWIM-type containing 6)
- MYOF (myoferlin)
- DSCAM (DS cell adhesion molecule)
- RAD51B (RAD51 paralog B)
- MYO1E (myosin IE)
- HSP90B1 (heat shock protein 90 beta family member 1)
- BCAR3 (BCAR3 adaptor protein, NSP family member)
- ATP1B1 (ATPase Na+/K+ transporting subunit beta 1)
- LPP (LIM domain containing preferred translocation partner in lipoma)
- NFKB1 (nuclear factor kappa B subunit 1)
- PDLIM5 (PDZ and LIM domain 5)
- DOCK1 (dedicator of cytokinesis 1)
- SMYD3 (SET and MYND domain containing 3)
- SOD2 (superoxide dismutase 2)
- HIVEP2 (HIVEP zinc finger 2)
- CMIP (c-Maf inducing protein)
- PLOD2 (procollagen-lysine,2-oxoglutarate 5-dioxygenase 2)
- TNFAIP8 (TNF alpha induced protein 8)
- NABP1 (nucleic acid binding protein 1)
- GBE1 (1,4-alpha-glucan branching enzyme 1)
- FAM107B (family with sequence similarity 107 member B)
- PABPC1 (poly(A) binding protein cytoplasmic 1)
- SVIL (supervillin)
- ETS1 (ETS proto-oncogene 1, transcription factor)
- NR3C1 (nuclear receptor subfamily 3 group C member 1)
- FUS (FUS DNA/RNA binding protein)
- ANKRD12 (ankyrin repeat domain 12)
- DOCK4 (dedicator of cytokinesis 4)
- PM20D1 (peptidase M20 domain containing 1)
- CEACAM6 (CEA cell adhesion molecule 6)
- LAMB3 (laminin subunit beta 3)
- NHS (NHS actin remodeling regulator)
- CTBP2 (C-terminal binding protein 2)
- SUMF1 (sulfatase modifying factor 1)
- DST (dystonin)
- EXT1 (exostosin glycosyltransferase 1)
- MACF1 (microtubule actin crosslinking factor 1)
- VCL (vinculin)
- HOMER1 (homer scaffold protein 1)
- CEACAM5 (CEA cell adhesion molecule 5)
- HSPA8 (heat shock protein family A (Hsp70) member 8)
- NAP1L1 (nucleosome assembly protein 1 like 1)
- TBC1D22A (TBC1 domain family member 22A)
- SFPQ (splicing factor proline and glutamine rich)
- IGFBP5 (insulin like growth factor binding protein 5)
- KRT18 (keratin 18)
- STAT1 (signal transducer and activator of transcription 1)
- ABL2 (ABL proto-oncogene 2, non-receptor tyrosine kinase)
- DOCK5 (dedicator of cytokinesis 5)
- SLK (STE20 like kinase)
- ACTG1 (actin gamma 1)
- BACE2 (beta-secretase 2)
- ASAP1 (ArfGAP with SH3 domain, ankyrin repeat and PH domain 1)
- SLC12A2 (solute carrier family 12 member 2)
- RIMS2 (regulating synaptic membrane exocytosis 2)
- HSP90AB1 (heat shock protein 90 alpha family class B member 1)
- LANCL2 (LanC like glutathione S-transferase 2)
- PSD3 (pleckstrin and Sec7 domain containing 3)
- EIF4G3 (eukaryotic translation initiation factor 4 gamma 3)
- BZW1 (basic leucine zipper and W2 domains 1)
- PRKCA (protein kinase C alpha)
- SERPINE2 (serpin family E member 2)
- MSN (moesin)
- NTSR1 (neurotensin receptor 1)
- MX1 (MX dynamin like GTPase 1)
- LRP12 (LDL receptor related protein 12)
- CRIM1 (cysteine rich transmembrane BMP regulator 1)
- BRIP1 (BRCA1 interacting DNA helicase 1)
- ATF6 (activating transcription factor 6)

Decreased expression (100):
- GAPDH (glyceraldehyde-3-phosphate dehydrogenase)
- MT2A (metallothionein 2A)
- FTH1 (ferritin heavy chain 1)
- CAV1 (caveolin 1)
- TMSB10 (thymosin beta 10)
- GCLC (glutamate-cysteine ligase catalytic subunit)
- PDE4D (phosphodiesterase 4D)
- NAMPT (nicotinamide phosphoribosyltransferase)
- FAM13A (family with sequence similarity 13 member A)
- CES1 (carboxylesterase 1)
- LOC112694756 (uncharaterized LOC112694756)
- TXNRD1 (thioredoxin reductase 1)
- GPRC5A (G protein-coupled receptor class C group 5 member A)
- TMEM165 (transmembrane protein 165)
- PKM (pyruvate kinase M1/2)
- NDRG1 (N-myc downstream regulated 1)
- EGR1 (early growth response 1)
- FTL (ferritin light chain)
- RNF145 (ring finger protein 145)
- UBC (ubiquitin C)
- TOP1 (DNA topoisomerase I)
- AKR1C1 (aldo-keto reductase family 1 member C1)
- ATP1A4 (ATPase Na+/K+ transporting subunit alpha 4)
- MKI67 (marker of proliferation Ki-67)
- CST3 (cystatin C)
- ERO1A (endoplasmic reticulum oxidoreductase 1 alpha)
- WDR45B (WD repeat domain 45B)
- FHIP1A (FHF complex subunit HOOK interacting protein 1A)
- MT1X (metallothionein 1X)
- RBPJ (recombination signal binding protein for immunoglobulin kappa J region)
- BRWD1 (bromodomain and WD repeat domain containing 1)
- S100P (S100 calcium binding protein P)
- WASF2 (WASP family member 2)
- H1-0 (H1.0 linker histone)
- RPLP1 (ribosomal protein lateral stalk subunit P1)
- CAMTA1 (calmodulin binding transcription activator 1)
- FKBP5 (FKBP prolyl isomerase 5)
- P4HB (prolyl 4-hydroxylase subunit beta)
- RNF149 (ring finger protein 149)
- KCMF1 (potassium channel modulatory factor 1)
- DNER (delta/notch like EGF repeat containing)
- CCNL1 (cyclin L1)
- UVRAG (UV radiation resistance associated)
- HDLBP (high density lipoprotein binding protein)
- TES (testin LIM domain protein)
- TMTC2 (transmembrane O-mannosyltransferase targeting cadherins 2)
- SRRM2 (serine/arginine repetitive matrix 2)
- ERRFI1 (ERBB receptor feedback inhibitor 1)
- UBE2D3 (ubiquitin conjugating enzyme E2 D3)
- SREBF2 (sterol regulatory element binding transcription factor 2)
- ARL5B (ARF like GTPase 5B)
- NR4A2 (nuclear receptor subfamily 4 group A member 2)
- MGAT4C (MGAT4 family member C)
- KMT2A (lysine methyltransferase 2A)
- RICTOR (RPTOR independent companion of MTOR complex 2)
- RAP1B (RAP1B, member of RAS oncogene family)
- AGO2 (argonaute RISC catalytic component 2)
- PDIA3 (protein disulfide isomerase family A member 3)
- B3GNT5 (UDP-GlcNAc:betaGal beta-1,3-N-acetylglucosaminyltransferase 5)
- ANXA2 (annexin A2)
- FRY (FRY microtubule binding protein)
- ASH1L (ASH1 like histone lysine methyltransferase)
- SEPTIN2 (septin 2)
- MORF4L2 (mortality factor 4 like 2)
- AKAP12 (A-kinase anchoring protein 12)
- TKT (transketolase)
- MARK3 (microtubule affinity regulating kinase 3)
- ARID2 (AT-rich interaction domain 2)
- PGK1 (phosphoglycerate kinase 1)
- P4HA1 (prolyl 4-hydroxylase subunit alpha 1)
- MAP2K1 (mitogen-activated protein kinase kinase 1)
- DDX17 (DEAD-box helicase 17)
- PTPN12 (protein tyrosine phosphatase non-receptor type 12)
- CCND3 (cyclin D3)
- RPS6 (ribosomal protein S6)
- PTGS2 (prostaglandin-endoperoxide synthase 2)
- NCOA3 (nuclear receptor coactivator 3)
- ZC3H15 (zinc finger CCCH-type containing 15)
- ZMYND8 (zinc finger MYND-type containing 8)
- ROBO1 (roundabout guidance receptor 1)
- MATR3 (matrin 3)
- PHF21A (PHD finger protein 21A)
- DYNC2I1 (dynein 2 intermediate chain 1)
- PNISR (PNN interacting serine and arginine rich protein)
- BRWD3 (bromodomain and WD repeat domain containing 3)
- ADAM17 (ADAM metallopeptidase domain 17)
- NGLY1 (N-glycanase 1)
- NDE1 (nudE neurodevelopment protein 1)
- HELZ (helicase with zinc finger)
- STRN3 (striatin 3)
- CSNK1E (casein kinase 1 epsilon)
- PTEN (phosphatase and tensin homolog)
- OGA (O-GlcNAcase)
- PER1 (period circadian regulator 1)
- SRP54 (signal recognition particle 54)
- MARF1 (meiosis regulator and mRNA stability factor 1)
- UBE2B (ubiquitin conjugating enzyme E2 B)
- SYAP1 (synapse associated protein 1)
- MXI1 (MAX interactor 1, dimerization protein)
- BIRC3 (baculoviral IAP repeat containing 3)

Set: Quinestrol_NCI-H1573
Quinestrol perturbation in NCI-H1573 cell line (Tahoe Therapeutics)
